# CRCGN016_MCF10A.TP53.M_24H:J15

Organism: Homo sapiens
Source: Harmonizome dataset Carcinogenome Chemical Perturbation Carcinogenicity Signatures
Set type: small molecule perturbation
Association: gene-small molecule perturbation associations by differential expression of gene following small molecule perturbation
Measurement: gene expression by L1000 assay

furan 10.53 um perturbation at 24 h in MCF10A.TP53.M (Carcinogenome)

Increased expression (11):
- WIF1 (Wnt inhibitory factor 1)
- TLR4 (toll like receptor 4)
- EPHB2 (EPH receptor B2)
- GARRE1 (granule associated Rac and RHOG effector 1)
- CDK19 (cyclin dependent kinase 19)
- LILRA6 (leukocyte immunoglobulin like receptor A6)
- CNPY3 (canopy FGF signaling regulator 3)
- AGR2 (anterior gradient 2, protein disulphide isomerase family member)
- RBM42 (RNA binding motif protein 42)
- TLR2 (toll like receptor 2)
- ACAA1 (acetyl-CoA acyltransferase 1)

Decreased expression (6):
- ISOC1 (isochorismatase domain containing 1)
- GTPBP8 (GTP binding protein 8)
- DIPK1A (divergent protein kinase domain 1A)
- MSN (moesin)
- FST (follistatin)
- TLE1 (TLE family member 1, transcriptional corepressor)
